# Gallic acid_A-427

Organism: Homo sapiens
Source: Harmonizome dataset Tahoe Therapeutics Tahoe 100M Perturbation Atlas
Set type: drug perturbation
Association: gene-drug perturbation associations by differential expression of gene following drug perturbation
Measurement: gene expression by RNA-seq

Gallic acid perturbation in A-427 cell line (Tahoe Therapeutics)

Increased expression (100):
- SCD (stearoyl-CoA desaturase)
- YAP1 (Yes1 associated transcriptional regulator)
- ACTG1 (actin gamma 1)
- HSP90AB1 (heat shock protein 90 alpha family class B member 1)
- AHNAK (AHNAK nucleoprotein)
- RRM2 (ribonucleotide reductase regulatory subunit M2)
- MACF1 (microtubule actin crosslinking factor 1)
- ENO1 (enolase 1)
- PITPNC1 (phosphatidylinositol transfer protein cytoplasmic 1)
- CALR (calreticulin)
- ASPH (aspartate beta-hydroxylase)
- NHSL1 (NHS like 1)
- PCBP2 (poly(rC) binding protein 2)
- ANXA1 (annexin A1)
- POTEF (POTE ankyrin domain family member F)
- ERC1 (ELKS/RAB6-interacting/CAST family member 1)
- EIF4B (eukaryotic translation initiation factor 4B)
- GAPDH (glyceraldehyde-3-phosphate dehydrogenase)
- MKI67 (marker of proliferation Ki-67)
- SPATS2 (spermatogenesis associated serine rich 2)
- DYNC1H1 (dynein cytoplasmic 1 heavy chain 1)
- TPM3 (tropomyosin 3)
- AGAP1 (ArfGAP with GTPase domain, ankyrin repeat and PH domain 1)
- PTMA (prothymosin alpha)
- HSPA9 (heat shock protein family A (Hsp70) member 9)
- PGK1 (phosphoglycerate kinase 1)
- HSP90B1 (heat shock protein 90 beta family member 1)
- RPL3 (ribosomal protein L3)
- ERO1A (endoplasmic reticulum oxidoreductase 1 alpha)
- HSPA8 (heat shock protein family A (Hsp70) member 8)
- LRMDA (leucine rich melanocyte differentiation associated)
- SYNE2 (spectrin repeat containing nuclear envelope protein 2)
- TAF15 (TATA-box binding protein associated factor 15)
- USP9X (ubiquitin specific peptidase 9 X-linked)
- VMP1 (vacuole membrane protein 1)
- HSP90AA1 (heat shock protein 90 alpha family class A member 1)
- AKAP12 (A-kinase anchoring protein 12)
- MYH9 (myosin heavy chain 9)
- WWOX (WW domain containing oxidoreductase)
- FTL (ferritin light chain)
- SPTBN1 (spectrin beta, non-erythrocytic 1)
- TPM4 (tropomyosin 4)
- IPO7 (importin 7)
- ITGA2 (integrin subunit alpha 2)
- ALDH1A1 (aldehyde dehydrogenase 1 family member A1)
- P4HB (prolyl 4-hydroxylase subunit beta)
- MCL1 (MCL1 apoptosis regulator, BCL2 family member)
- APLP2 (amyloid beta precursor like protein 2)
- NLGN1 (neuroligin 1)
- UBR4 (ubiquitin protein ligase E3 component n-recognin 4)
- PDIA6 (protein disulfide isomerase family A member 6)
- CRIM1 (cysteine rich transmembrane BMP regulator 1)
- ASAP1 (ArfGAP with SH3 domain, ankyrin repeat and PH domain 1)
- PKM (pyruvate kinase M1/2)
- UAP1 (UDP-N-acetylglucosamine pyrophosphorylase 1)
- PRKCE (protein kinase C epsilon)
- PDGFC (platelet derived growth factor C)
- SEMA3C (semaphorin 3C)
- CEP192 (centrosomal protein 192)
- HNRNPA1 (heterogeneous nuclear ribonucleoprotein A1)
- LRBA (LPS responsive beige-like anchor protein)
- RPL4 (ribosomal protein L4)
- CDC42BPA (CDC42 binding protein kinase alpha)
- PDE4B (phosphodiesterase 4B)
- MYL6 (myosin light chain 6)
- PRELID2 (PRELI domain containing 2)
- RPL37A (ribosomal protein L37a)
- CANX (calnexin)
- ZEB1 (zinc finger E-box binding homeobox 1)
- IMMP2L (inner mitochondrial membrane peptidase subunit 2)
- ARID1B (AT-rich interaction domain 1B)
- CTNNA1 (catenin alpha 1)
- KDM2A (lysine demethylase 2A)
- PDE4D (phosphodiesterase 4D)
- EEF2 (eukaryotic translation elongation factor 2)
- RPS29 (ribosomal protein S29)
- ANKRD11 (ankyrin repeat domain 11)
- UCHL1 (ubiquitin C-terminal hydrolase L1)
- EEF1A1 (eukaryotic translation elongation factor 1 alpha 1)
- HNRNPUL2 (heterogeneous nuclear ribonucleoprotein U like 2)
- RNF213 (ring finger protein 213)
- DNAJC5 (DnaJ heat shock protein family (Hsp40) member C5)
- PDIA3 (protein disulfide isomerase family A member 3)
- EIF2AK2 (eukaryotic translation initiation factor 2 alpha kinase 2)
- IGF2BP3 (insulin like growth factor 2 mRNA binding protein 3)
- SMC1A (structural maintenance of chromosomes 1A)
- HECTD1 (HECT domain E3 ubiquitin protein ligase 1)
- FDPS (farnesyl diphosphate synthase)
- ADAR (adenosine deaminase RNA specific)
- DNMT1 (DNA methyltransferase 1)
- DLGAP1 (DLG associated protein 1)
- DIAPH1 (diaphanous related formin 1)
- UBE2D3 (ubiquitin conjugating enzyme E2 D3)
- PPP4R1 (protein phosphatase 4 regulatory subunit 1)
- WNK1 (WNK lysine deficient protein kinase 1)
- SDK1 (sidekick cell adhesion molecule 1)
- DST (dystonin)
- ITGB1 (integrin subunit beta 1)
- POLA1 (DNA polymerase alpha 1, catalytic subunit)
- EZR (ezrin)

Decreased expression (100):
SEMA3A, SLC38A2, AREG, TMSB10, ANKRD12, MYL12B, KLF6, MGAT4C, ZBTB20, EDN1, CELF2, EGR1, NAP1L1, LRRTM4, ZNF804A, CXADR, RAB7A, TENM3, STARD4, PHLDA1, NABP1, SYT1, RPL26, ERBB4, VIM,
ADGRG6, OXR1, TAF1D, PCNP, RPLP0, BIRC3, CUBN, YBX3, SEC62, LRPPRC, HMGA1, PCDH7, DLC1, GARS1, CEP95, ARL6IP1, KLHL24, DPYD, CLDN1, WDR43, RPS24, TSC22D2, FSTL5, TEAD1, ELP4,
ROBO2, TNFRSF10B, TMEM123, U2SURP, ZNF217, PPP2CA, MON2, DHX36, EPHA5, TXNRD1, DDX5, ARL5B, KRR1, HNRNPA2B1, SLC2A3, DCBLD2, BRWD1, TMEM41B, NFAT5, RB1CC1, AP3S1, POU2F1, NUCKS1, ZFP91, RPS21,
RPL12, ATP1B3, RPS6, FBXL20, CMSS1, ARHGAP12, ATG12, ZCCHC7, RAB1A, ACTR2, MAP3K2, CCNL1, VPS8, PRR16, WASF2, PPP2R2A, PFN1, EHBP1, QKI, ROCK1, MDN1, H1-0, RPL17-C18orf32, RNF13, OSBPL8
